Gene set: BRD-K19220233_JNK-9L_MCF7_24_h_0.37_um
Species: Homo sapiens
Database: Harmonizome dataset LINCS L1000 CMAP Signatures of Differentially Expressed Genes for Small Molecules
Set type: small molecule perturbation
Association: gene-small molecule associations by differential expression of gene following small molecule perturbation
Measurement: gene expression by L1000 assay

Increased expression (38):
1060P11.3 AKAP8L AKR1B10 ANKRD10 ARL4C BCL6 BECN1 C1RL CCND2 CD44 CDKN1A COL4A6 CST1 DHRS2 DLK1 GFUS GGT1 GPX2 HLA-DQA1 HMOX1 HSPA6 IFNGR1 KCNJ16 KRT23 LGALS4
MMP7 PRNP PTHLH PVALB RAMP1 RPS4Y1 SEL1L3 SPINK1 TAP1 TMEM45A TRIO UGT2B28 WT1

Decreased expression (67):
- TSPYL5 (TSPY like 5)
- ENPP2 (ectonucleotide pyrophosphatase/phosphodiesterase 2)
- TMEM47 (transmembrane protein 47)
- CYP1B1 (cytochrome P450 family 1 subfamily B member 1)
- EFHD1 (EF-hand domain family member D1)
- S100A10 (S100 calcium binding protein A10)
- ABCA8 (ATP binding cassette subfamily A member 8)
- EBP (EBP cholestenol delta-isomerase)
- ADI1 (acireductone dioxygenase 1)
- PLP1 (proteolipid protein 1)
- HBB (hemoglobin subunit beta)
- SLC26A2 (solute carrier family 26 member 2)
- THAP11 (THAP domain containing 11)
- TMEM255A (transmembrane protein 255A)
- IGFBP5 (insulin like growth factor binding protein 5)
- ENDOD1 (endonuclease domain containing 1)
- SCGB1D2 (secretoglobin family 1D member 2)
- TUBB4B (tubulin beta 4B class IVb)
- EIF5A (eukaryotic translation initiation factor 5A)
- PKIA (cAMP-dependent protein kinase inhibitor alpha)
- ELANE (elastase, neutrophil expressed)
- ZFP36L2 (ZFP36 like 2 zinc finger CCCH-type)
- ASPA (aspartoacylase)
- ATF5 (activating transcription factor 5)
- ACSL1 (acyl-CoA synthetase long chain family member 1)
- OLFML3 (olfactomedin like 3)
- CEACAM1 (CEA cell adhesion molecule 1)
- PAPSS2 (3'-phosphoadenosine 5'-phosphosulfate synthase 2)
- MPO (myeloperoxidase)
- COL5A2 (collagen type V alpha 2 chain)
- CA2 (carbonic anhydrase 2)
- IFITM3 (interferon induced transmembrane protein 3)
- EFEMP1 (EGF-like fibulin extracellular matrix protein 1)
- CAV2 (caveolin 2)
- IARS2 (isoleucyl-tRNA synthetase 2, mitochondrial)
- LTF (lactotransferrin)
- CARHSP1 (calcium regulated heat stable protein 1)
- HOXC6 (homeobox C6)
- VAT1 (vesicle amine transport 1)
- LOX (lysyl oxidase)
- GALC (galactosylceramidase)
- PAFAH1B3 (platelet activating factor acetylhydrolase 1b catalytic subunit 3)
- HOXC10 (homeobox C10)
- CENPF (centromere protein F)
- USP7 (ubiquitin specific peptidase 7)
- SFN (stratifin)
- TFRC (transferrin receptor)
- CXCL12 (C-X-C motif chemokine ligand 12)
- RDX (radixin)
- CEACAM6 (CEA cell adhesion molecule 6)
- MUC4 (mucin 4, cell surface associated)
- POLE2 (DNA polymerase epsilon 2, accessory subunit)
- CLCA1 (chloride channel accessory 1)
- CXCL2 (C-X-C motif chemokine ligand 2)
- SCD (stearoyl-CoA desaturase)
- STOM (stomatin)
- PBK (PDZ binding kinase)
- ID3 (inhibitor of DNA binding 3)
- HOXB7 (homeobox B7)
- STMN1 (stathmin 1)
- IFITM2 (interferon induced transmembrane protein 2)
- CENPU (centromere protein U)
- TMSB15A (thymosin beta 15A)
- CD55 (CD55 molecule (Cromer blood group))
- H4C3 (H4 clustered histone 3)
- NEK2 (NIMA related kinase 2)
- PRDX2 (peroxiredoxin 2)
